# BRD-K52613522

Organism: Homo sapiens
Source: Harmonizome dataset LINCS L1000 CMAP Chemical Perturbation Consensus Signatures
Set type: small molecule perturbation
Association: gene-small molecule associations by differential expression of gene following small molecule perturbation
Measurement: gene expression by L1000 assay

Increased expression (240):
MAD2L1BP, CBFA2T2, SLC31A2, TIMM17B, RPSA, DSG2, ATP6V0B, XPNPEP1, KIF5C, FBXO41, CADM1, SV2B, CCT6B, NOS1AP, HRK, CHMP6, RAB15, LSM6, N4BP2L2, KCNK1, PDS5B, ARHGAP32, ALOX5, DCLRE1C, SFMBT1,
NOL4, PEX2, PPP4R4, TRANK1, TP53TG1, SERINC5, FCF1, SLC17A7, SIRPA, PHF20L1, CCT6A, B4GALNT1, PEX11A, CROT, NEK3, PIK3R3, PANK2, ABCA4, VPS54, CAMK2A, MDM2, GDF9, TGIF1, FGFR3, MAFG,
AOPEP, ETFA, SMARCC1, CDKN1A, GRP, EAPP, SLC16A10, CFAP69, CLMN, AP3S2, MRPL18, TMEM134, DGUOK, UBE2V1, MAB21L4, PPP1R3C, KIF13A, COASY, ADIRF, NAAA, FRY, ADPGK, TCP1, NDUFC1, GNAI2,
CCK, DHRS2, R3HDM2, IL1R1, ELOVL2, CEP170B, SYNDIG1, POLR2K, ABHD3, AMFR, SLITRK2, GTF3C3, ADNP, PPP1R1A, NEIL3, RPL41, ADCY2, PIGP, NEIL1, NDUFAF3, EEF1A1, COL10A1, SCUBE2, SLC12A5, AKR1C1,
ZNF75D, WBP1L, ATP6V1H, CHCHD2, IDE, DYRK4, MTFR1, PIAS1, HOXC4, TGS1, CIB1, GJB5, CILP, COL14A1, COMP, DEF8, EXOSC8, ORMDL2, RPL39, WDR73, UBE2E3, TPP2, FAS, ENTPD3, GPR75,
GORASP1, ATRX, MAFB, CES1, PDGFC, TRIM27, GYG2, WIF1, FILIP1L, HACD1, CA6, NIT1, MTX2, CAMK1D, CUTC, CFD, C1orf35, GTF2E1, CHAF1B, ACR, ZNF638, INSL4, C2orf72, JPT2, EBLN2,
HS3ST2, ACAT2, MYO5C, SMARCA5, BTBD18, THBS4, ZNF510, NFRKB, UGP2, ALPG, BRWD1, ESRP1, N4BP2L1, AKR1C2, RASL10A, PRKDC, CDH10, ATP6V1C1, C1QTNF3, PIP4K2C, RFPL3, KIF24, DNAJB12, AEBP1, ITPR1,
EOLA1, MAPT, SS18L2, DHRS9, HSP90AA1, PDXK, LARGE1, KHNYN, PPCS, GAB1, GSTM1, NKTR, FAM174B, C11orf71, TRMO, CCL18, GPR87, SLC35G2, TAF12, SLC2A1, TLK1, H2AJ, PATJ, CUL1, SMPD2,
FOXG1, RPS3A, SLC16A6, S100A4, ASCC1, NF2, SLC35F6, SFRP4, SYTL2, UQCRH, PABPC3, EXOSC7, CTLA4, NCF2, TMEM164, IQSEC2, ZNF804A, CRB1, ARHGAP44, STRADA, MYD88, SQOR, HOXD11, POLR3K, BICD2,
SLC7A11, SLC35E3, TRIM66, PDE8A, RPL27, PDCD4, UBAP2, ADAM22, APOBEC3C, MYB, CHCHD7, SEC61A2, VILL, BAHD1, CFAP44

Decreased expression (226):
OTOR, KCTD12, PRL, TRMT1, CDH15, PLPP3, MTRR, HCN2, TAS2R9, CD2BP2, MAFK, USP48, ZBTB38, PTP4A2, RND3, EIF2D, CHST7, OLFML2A, TBC1D22B, CXCR4, CUTA, CXCL1, PTP4A3, ICAM4, ADAMTS7,
TRIM3, MMRN1, PCDHB11, ADAMTS1, CXCL6, CCDC28B, CNR1, CEACAM21, NES, SPATS2, NEU2, MYBPH, GZMM, LCK, S1PR2, RAB35, TTC13, PDE1C, MAPK8IP1, TNNT2, CD247, LY9, PCDHGC3, TBC1D29P, SCG5,
PCDHGA1, CXCL5, PSG9, SCNN1G, DNASE2, SIGIRR, WSCD1, EXOSC1, ARL2, HIC1, ARSJ, DDAH2, USP5, EXTL1, ASXL1, JUND, RBM8A, SLC5A1, MYCT1, TXK, IL17B, FAM131A, ACHE, ACSS3, LHX5,
PPP2R5E, MAPRE3, KEL, LDLRAP1, LMNB1, TES, IER2, SPRY4, COL4A1, DMPK, ACAP1, HMCES, PSEN2, FYN, ABCB9, AGAP1, SCARB2, CABP2, TBCCD1, FSHB, AKAP8L, ADORA1, ART4, PRKN, CADM4,
EMC1, DYNC1LI2, PCDHGA3, DDAH1, NDRG4, ADAMTS8, ITGA4, SOCS3, GNAT1, TBCE, PRKCQ, UTP20, NPR3, TIMM44, ROBO4, AKT2, PANK4, TNIP2, S100A6, CCDC106, FIBP, DNASE1L3, MINDY1, NIP7, CYP3A4,
MYH8, GNRHR, VSX1, ABHD17A, PAPPA, STK17A, HCFC2, AICDA, STUB1, MTMR12, RENBP, PLEKHA4, SIX5, CHRNA4, FST, SDHA, BIN1, CDYL, MYF5, RNPS1, POU1F1, UBE3B, GP2, MSX2, COX16,
EHD2, BRSK2, SCARF1, PCDH12, ADGRA2, GPR50, CSF2, TRPC4, RUNX2, HOXA7, RORB, PDZD7, BABAM1, GIMAP4, FBXW10B, HLTF, CARD9, PRDM16, ARHGAP35, PPFIA4, IRF7, PRKAB1, PPA1, CHRNA1, GCDH,
MIA2, SLC1A7, MYOD1, IL2RB, PRSS8, FERMT2, MAGEC3, NDUFS7, CDKL1, DAPK3, SUGP1, SPRY2, DBP, MYL9, RGS3, MAPKAPK2, MYH3, PHC2, TPST2, HCRTR1, SUN2, CERT1, RASA3, PKN1, NUDT15,
TTC38, RAP2A, NOS2, DDX39A, CHRD, PDE7B, IRGC, NHERF2, IFITM3, GVINP1, GALC, FLNC, IL18R1, MEST, PPP2R5B, ALDH3A2, DDOST, ACKR2, ACO2, NGFR, CD7, KCNG1, GPR25, PCGF2, PBXIP1,
NCR1
